Gene set: CRCGN015_MCF10A_48H:A11
Species: Homo sapiens
Database: Harmonizome dataset Carcinogenome Chemical Perturbation Carcinogenicity Signatures
Description: (e)-3h-indol-3-ylidenemethanol 33.95 um perturbation at 48 h in MCF10A (Carcinogenome)
Set type: small molecule perturbation
Association: gene-small molecule perturbation associations by differential expression of gene following small molecule perturbation
Measurement: gene expression by L1000 assay

Increased expression (13):
CNPY3, STAP2, SNX11, PRR15L, MSRA, ZGPAT, HSPB1, WIF1, PECR, ZNHIT2, PNPO, NUTF2, TIAM1

Decreased expression (10):
ANXA3, RPIA, FBXO21, VIM, ISOC1, NLRP4, TARBP1, ATF6, HERPUD1, MSN
